LJP006 MCF10A 3H-AZD-8055-3.33
Homo sapiens, Enrichr library LINCS L1000 Chem Pert

Set type: genes differentially expressed after treatment with a drug or compound
Resource: https://clue.io/

Up-regulated or higher (49):
ABCC3, ADAM10, AHNAK2, ALDH1A3, ANXA10, ANXA2, APOL1, BTG2, CALD1, CAV2, CBLB, CCNG2, CD24, CD59, CLEC2B, CLU, DEPP1, DKK1, DPYD, FHL1, GNG11, GPATCH8, GSTM3, H2AC6, LPIN1,
LXN, MET, NEAT1, NPIPB3, NR3C1, PEG10, PIK3R1, PNMA2, PTGIS, RARRES1, SERPINA3, SPOCK1, SYNE2, TFPI, TFPI2, TGFBR2, TLE1, TNS3, TPM2, TSC22D3, TXNIP, WWC3, XIST, ZFP36L2

Down-regulated or lower (39):
- DDX21 (DExD-box helicase 21)
- MAP7 (microtubule associated protein 7)
- PCNA (proliferating cell nuclear antigen)
- ESR1 (estrogen receptor 1)
- ASS1 (argininosuccinate synthase 1)
- KDM5D (lysine demethylase 5D)
- RPS4Y1 (ribosomal protein S4 Y-linked 1)
- EIF1AY (eukaryotic translation initiation factor 1A Y-linked)
- MSLN (mesothelin)
- HSPA1A (heat shock protein family A (Hsp70) member 1A)
- HBEGF (heparin binding EGF like growth factor)
- PTGER4 (prostaglandin E receptor 4)
- NOP16 (NOP16 nucleolar protein)
- HOXA10 (homeobox A10)
- VEGFA (vascular endothelial growth factor A)
- JMJD6 (jumonji domain containing 6, arginine demethylase and lysine hydroxylase)
- PI3 (peptidase inhibitor 3)
- NTRK2 (neurotrophic receptor tyrosine kinase 2)
- TPSAB1 (tryptase alpha/beta 1)
- SNRPB (small nuclear ribonucleoprotein polypeptides B and B1)
- NOP56 (NOP56 ribonucleoprotein)
- PER2 (period circadian regulator 2)
- EED (embryonic ectoderm development)
- CTSC (cathepsin C)
- SLC27A2 (solute carrier family 27 member 2)
- EPCAM (epithelial cell adhesion molecule)
- CXCL14 (C-X-C motif chemokine ligand 14)
- TNC (tenascin C)
- DDX3Y (DEAD-box helicase 3 Y-linked)
- FOLR1 (folate receptor alpha)
- BAZ1A (bromodomain adjacent to zinc finger domain 1A)
- SERPINB2 (serpin family B member 2)
- SLPI (secretory leukocyte peptidase inhibitor)
- TFF3 (trefoil factor 3)
- PPIF (peptidylprolyl isomerase F)
- WFDC2 (WAP four-disulfide core domain 2)
- NETO2 (neuropilin and tolloid like 2)
- TPPP3 (tubulin polymerization promoting protein family member 3)
- PLK2 (polo like kinase 2)
